Organism: Homo sapiens
Source: Enrichr library LINCS L1000 Chem Pert
Set type: genes differentially expressed after treatment with a drug or compound
Resource: https://clue.io/

Up-regulated or higher (146):
- CCDC59 (coiled-coil domain containing 59)
- THRA (thyroid hormone receptor alpha)
- SQOR (sulfide quinone oxidoreductase)
- DHPS (deoxyhypusine synthase)
- CORO1A (coronin 1A)
- CA4 (carbonic anhydrase 4)
- CD6 (CD6 molecule)
- AK2 (adenylate kinase 2)
- CMAS (cytidine monophosphate N-acetylneuraminic acid synthetase)
- PTPRF (protein tyrosine phosphatase receptor type F)
- EGFR (epidermal growth factor receptor)
- REEP5 (receptor accessory protein 5)
- GLP2R (glucagon like peptide 2 receptor)
- ATG9A (autophagy related 9A)
- HIGD1B (HIG1 hypoxia inducible domain family member 1B)
- CCHCR1 (coiled-coil alpha-helical rod protein 1)
- DDX19A (DEAD-box helicase 19A)
- CEP104 (centrosomal protein 104)
- ADAMTS7 (ADAM metallopeptidase with thrombospondin type 1 motif 7)
- DICER1 (dicer 1, ribonuclease III)
- NOX4 (NADPH oxidase 4)
- KCNA10 (potassium voltage-gated channel subfamily A member 10)
- BATF (basic leucine zipper ATF-like transcription factor)
- SORBS3 (sorbin and SH3 domain containing 3)
- EZH1 (enhancer of zeste 1 polycomb repressive complex 2 subunit)
- RAD50 (RAD50 double strand break repair protein)
- SLC19A4P (solute carrier family 19 member 4, pseudogene)
- EN1 (engrailed homeobox 1)
- BAP1 (BRCA1 associated deubiquitinase 1)
- CALU (calumenin)
- CALM3 (calmodulin 3)
- DSG2 (desmoglein 2)
- ZNF821 (zinc finger protein 821)
- BCL6 (BCL6 transcription repressor)
- AMDHD2 (amidohydrolase domain containing 2)
- KIF5C (kinesin family member 5C)
- GGA2 (golgi associated, gamma adaptin ear containing, ARF binding protein 2)
- HLF (HLF transcription factor, PAR bZIP family member)
- APOE (apolipoprotein E)
- AP2S1 (adaptor related protein complex 2 subunit sigma 1)
- COPZ2 (coat protein complex I subunit zeta 2)
- CCDC30 (coiled-coil domain containing 30)
- RNF34 (ring finger protein 34)
- CD44 (CD44 molecule (IN blood group))
- CXCR4 (C-X-C motif chemokine receptor 4)
- GCFC2 (GC-rich sequence DNA-binding factor 2)
- GARRE1 (granule associated Rac and RHOG effector 1)
- CCR9 (C-C motif chemokine receptor 9)
- OR7E47P (olfactory receptor family 7 subfamily E member 47 pseudogene)
- C11orf71 (chromosome 11 open reading frame 71)
- FOXC2 (forkhead box C2)
- AKR1B1 (aldo-keto reductase family 1 member B)
- UTP14A (UTP14A small subunit processome component)
- CCL25 (C-C motif chemokine ligand 25)
- PKP3 (plakophilin 3)
- ATP11A (ATPase phospholipid transporting 11A)
- RFC2 (replication factor C subunit 2)
- ARL6IP1 (ARL6 interacting reticulophagy regulator 1)
- NR3C1 (nuclear receptor subfamily 3 group C member 1)
- PLXNA1 (plexin A1)
- GJB3 (gap junction protein beta 3)
- MPC2 (mitochondrial pyruvate carrier 2)
- IGFBP1 (insulin like growth factor binding protein 1)
- PRCP (prolylcarboxypeptidase)
- APOO (apolipoprotein O)
- CCKBR (cholecystokinin B receptor)
- BIN2 (bridging integrator 2)
- HLTF (helicase like transcription factor)
- KRT31 (keratin 31)
- ATP2C1 (ATPase secretory pathway Ca2+ transporting 1)
- ATP2B3 (ATPase plasma membrane Ca2+ transporting 3)
- PHKB (phosphorylase kinase regulatory subunit beta)
- PNP (purine nucleoside phosphorylase)
- ZNF586 (zinc finger protein 586)
- CHD8 (chromodomain helicase DNA binding protein 8)
- UBE2C (ubiquitin conjugating enzyme E2 C)
- BCLAF1 (BCL2 associated transcription factor 1)
- LILRB3 (leukocyte immunoglobulin like receptor B3)
- CACNG5 (calcium voltage-gated channel auxiliary subunit gamma 5)
- BHLHE40 (basic helix-loop-helix family member e40)
- CREBL2 (cAMP responsive element binding protein like 2)
- NPR2 (natriuretic peptide receptor 2)
- CAPN10 (calpain 10)
- CDH17 (cadherin 17)
- IGHM (immunoglobulin heavy constant mu)
- LAP3 (leucine aminopeptidase 3)
- ADH5 (alcohol dehydrogenase 5 (class III), chi polypeptide)
- DNAH6 (dynein axonemal heavy chain 6)
- TMEM97 (transmembrane protein 97)
- ADAP1 (ArfGAP with dual PH domains 1)
- GTF2E2 (general transcription factor IIE subunit 2)
- AURKA (aurora kinase A)
- INVS (inversin)
- HEBP1 (heme binding protein 1)
- FAM149B1 (family with sequence similarity 149 member B1)
- EIF4E2 (eukaryotic translation initiation factor 4E family member 2)
- C5 (complement C5)
- FGF5 (fibroblast growth factor 5)
- CEP76 (centrosomal protein 76)
- CYLD (CYLD lysine 63 deubiquitinase)
- ARHGEF3 (Rho guanine nucleotide exchange factor 3)
- ABCF2 (ATP binding cassette subfamily F member 2)
- FSCN1 (fascin actin-bundling protein 1)
- ACO2 (aconitase 2)
- TM4SF1 (transmembrane 4 L six family member 1)
- TCP10L3 (t-complex 10 like 3 (pseudogene))
- AMACR (alpha-methylacyl-CoA racemase)
- PWP1 (PWP1 homolog, endonuclein)
- JPT2 (Jupiter microtubule associated homolog 2)
- AASS (aminoadipate-semialdehyde synthase)
- HOMER2 (homer scaffold protein 2)
- HDAC6 (histone deacetylase 6)
- ARHGAP33 (Rho GTPase activating protein 33)
- ZNF287 (zinc finger protein 287)
- HNF4G (hepatocyte nuclear factor 4 gamma)
- PHGDH (phosphoglycerate dehydrogenase)
- UBQLN2 (ubiquilin 2)
- ABRAXAS2 (abraxas 2, BRISC complex subunit)
- LRPAP1 (LDL receptor related protein associated protein 1)
- NOS3 (nitric oxide synthase 3)
- NRG1 (neuregulin 1)
- SPAG7 (sperm associated antigen 7)
- FBXL12 (F-box and leucine rich repeat protein 12)
- GULP1 (GULP PTB domain containing engulfment adaptor 1)
- FBXO9 (F-box protein 9)
- CACNA1I (calcium voltage-gated channel subunit alpha1 I)
- SH3BP5 (SH3 domain binding protein 5)
- GPR107 (G protein-coupled receptor 107)
- CREB3L1 (cAMP responsive element binding protein 3 like 1)
- EIF1AX (eukaryotic translation initiation factor 1A X-linked)
- APBA1 (amyloid beta precursor protein binding family A member 1)
- ITGA4 (integrin subunit alpha 4)
- DYSF (dysferlin)
- CAV2 (caveolin 2)
- CACNG4 (calcium voltage-gated channel auxiliary subunit gamma 4)
- RNF167 (ring finger protein 167)
- TAF1A (TATA-box binding protein associated factor, RNA polymerase I subunit A)
- GABRB3 (gamma-aminobutyric acid type A receptor subunit beta3)
- ELF5 (E74 like ETS transcription factor 5)
- ALDH7A1 (aldehyde dehydrogenase 7 family member A1)
- IL6ST (interleukin 6 cytokine family signal transducer)
- DGCR11 (DiGeorge syndrome critical region gene 11)
- ARHGAP35 (Rho GTPase activating protein 35)
- HOPX (HOP homeobox)
- MAP3K7 (mitogen-activated protein kinase kinase kinase 7)
- PAGR1 (PAXIP1 associated glutamate rich protein 1)

Down-regulated or lower (37):
APOA1, ACTL7A, DDX27, MEF2C, APOOL, APC, DNAH3, CEACAM3, COPB2, CDC14A, STX4, EGFR, ATP5PO, ALDOA, ELP5, ALDH9A1, ALOX5AP, XBP1, ARHGAP35, MKNK1, PMAIP1, EHD1, ZNF274, DRP2, CACFD1,
CMAHP, MTERF3, CASK, NCK2, LINC01565, CLEC1B, USP22, CLUL1, NPLOC4, GPR85, CNOT4, ATF4

Gene set: CPC010 HCC515 6H-BRD-K53932786-10.0
